# BRD-K95858622_NCGC00182609-01_A375_6.0_h_10.0_um

Organism: Homo sapiens
Source: Harmonizome dataset LINCS L1000 CMAP Signatures of Differentially Expressed Genes for Small Molecules
Set type: small molecule perturbation
Association: gene-small molecule associations by differential expression of gene following small molecule perturbation
Measurement: gene expression by L1000 assay

Increased expression (68):
- 1060P11.3
- A2M (alpha-2-macroglobulin)
- ANPEP (alanyl aminopeptidase, membrane)
- ARPP19 (cAMP regulated phosphoprotein 19)
- ATF3 (activating transcription factor 3)
- ATP1B1 (ATPase Na+/K+ transporting subunit beta 1)
- C6orf62 (chromosome 6 open reading frame 62)
- CCL5 (C-C motif chemokine ligand 5)
- CD14 (CD14 molecule)
- CD36 (CD36 molecule (CD36 blood group))
- CDKN1A (cyclin dependent kinase inhibitor 1A)
- CHI3L1 (chitinase 3 like 1)
- CLU (clusterin)
- COL6A1 (collagen type VI alpha 1 chain)
- CSTA (cystatin A)
- ENPP2 (ectonucleotide pyrophosphatase/phosphodiesterase 2)
- ETS2 (ETS proto-oncogene 2, transcription factor)
- FGFR3 (fibroblast growth factor receptor 3)
- FN1 (fibronectin 1)
- FOXO4 (forkhead box O4)
- G0S2 (G0/G1 switch 2)
- GABARAPL1 (GABA type A receptor associated protein like 1)
- GLUL (glutamate-ammonia ligase)
- GPNMB (glycoprotein nmb)
- GRB14 (growth factor receptor bound protein 14)
- GSTA1 (glutathione S-transferase alpha 1)
- HOXA5 (homeobox A5)
- HSPA1A (heat shock protein family A (Hsp70) member 1A)
- ID1 (inhibitor of DNA binding 1)
- ID2 (inhibitor of DNA binding 2)
- ID4 (inhibitor of DNA binding 4)
- IDI1 (isopentenyl-diphosphate delta isomerase 1)
- IL1RN (interleukin 1 receptor antagonist)
- KRT14 (keratin 14)
- KRT19 (keratin 19)
- LCN2 (lipocalin 2)
- LTF (lactotransferrin)
- LYZ (lysozyme)
- MAFB (MAF bZIP transcription factor B)
- MIR22HG (MIR22 host gene)
- MMP9 (matrix metallopeptidase 9)
- NR4A3 (nuclear receptor subfamily 4 group A member 3)
- NRIP1 (nuclear receptor interacting protein 1)
- ORM1 (orosomucoid 1)
- PCK1 (phosphoenolpyruvate carboxykinase 1)
- PEG10 (paternally expressed 10)
- PIK3R1 (phosphoinositide-3-kinase regulatory subunit 1)
- PLA2G2A (phospholipase A2 group IIA)
- PLTP (phospholipid transfer protein)
- PYCARD (PYD and CARD domain containing)
- RARRES1 (retinoic acid receptor responder 1)
- RCAN2 (regulator of calcineurin 2)
- RGCC (regulator of cell cycle)
- S100A8 (S100 calcium binding protein A8)
- SELENBP1 (selenium binding protein 1)
- SERPINF1 (serpin family F member 1)
- SFN (stratifin)
- SGK1 (serum/glucocorticoid regulated kinase 1)
- SLC1A4 (solute carrier family 1 member 4)
- SOX4 (SRY-box transcription factor 4)
- TMT1A (thiol methyltransferase 1A)
- TOB1 (transducer of ERBB2, 1)
- TUBA1A (tubulin alpha 1a)
- TUBB2A (tubulin beta 2A class IIa)
- TWIST1 (twist family bHLH transcription factor 1)
- UCHL1 (ubiquitin C-terminal hydrolase L1)
- UGCG (UDP-glucose ceramide glucosyltransferase)
- XIST (X inactive specific transcript)

Decreased expression (39):
- UBR4 (ubiquitin protein ligase E3 component n-recognin 4)
- ATR (ATR checkpoint kinase)
- RXYLT1 (ribitol xylosyltransferase 1)
- TASOR (transcription activation suppressor)
- TCERG1 (transcription elongation regulator 1)
- IFI16 (interferon gamma inducible protein 16)
- DKK1 (dickkopf Wnt signaling pathway inhibitor 1)
- AMIGO2 (adhesion molecule with Ig like domain 2)
- CEMIP2 (cell migration inducing hyaluronidase 2)
- MYOF (myoferlin)
- PLAC8 (placenta associated 8)
- CD55 (CD55 molecule (Cromer blood group))
- ZMYM2 (zinc finger MYM-type containing 2)
- PPARG (peroxisome proliferator activated receptor gamma)
- BRCA1 (BRCA1 DNA repair associated)
- LSM6 (LSM6 homolog, U6 small nuclear RNA and mRNA degradation associated)
- MET (MET proto-oncogene, receptor tyrosine kinase)
- TRIP6 (thyroid hormone receptor interactor 6)
- RNMT (RNA guanine-7 methyltransferase)
- CEMIP (cell migration inducing hyaluronidase 1)
- SLC25A13 (solute carrier family 25 member 13)
- SLC7A1 (solute carrier family 7 member 1)
- FHL2 (four and a half LIM domains 2)
- POLE2 (DNA polymerase epsilon 2, accessory subunit)
- OAS3 (2'-5'-oligoadenylate synthetase 3)
- LAMC1 (laminin subunit gamma 1)
- CD58 (CD58 molecule)
- HMGA2 (high mobility group AT-hook 2)
- ACTN1 (actinin alpha 1)
- KRT18 (keratin 18)
- MTDH (metadherin)
- ADAM10 (ADAM metallopeptidase domain 10)
- ARFIP2 (ARF interacting protein 2)
- RPA2 (replication protein A2)
- FUT8 (fucosyltransferase 8)
- SPOCK1 (SPARC (osteonectin), cwcv and kazal like domains proteoglycan 1)
- MYH10 (myosin heavy chain 10)
- FNDC3B (fibronectin type III domain containing 3B)
- MTCL1 (microtubule crosslinking factor 1)
